Organism: Mus musculus
Source: KnockTF
Method: differential expression after knockdown or knockout of a transcription factor or cofactor; direction is not given

Most changed genes, in the source's order (500):
Khdc3, Snora64, Mir3102, Tshb, Lpcat2, B130024G19Rik, Mir1907, Mir1906-1, Mir124a-1, Gm20257, Gm5592, Hsd3b2, Plekhg2, Snora70, 3830408C21Rik, 4930447N08Rik, Klhl34, Snora31, 4930539J05Rik, Spmip5, Mir5101, Mir666, Trex1, Lpcat2b, AU015228,
Gm10653, Il1rn, Acsm2, Gm15941, Gm14164, Gm13271, Snord1b, Frat1, Efcab7, Chp2, Zc3h12a, Or2bd2, Mir707, Mir3960, Mir1247, Ifnz, Marveld3, Mir467a-4, Plscr2, Mir704, Mirlet7a-1, Hspb1, Lhx9, Cytip, Snord47,
4933412E24Rik, G6pd2, Or10ak8, Tgif2, Slc22a21, 4933406F09Rik, Greb1, Kif18b, Mir467a-7, Mir425, Atf3, Mir5132, Aim2, BC035044, Cyp26b1, Col9a1, Eps8l2, Ovol1, Mir369, Or6c6, Mpp4, Popdc2, Nsun7, Pdc, Marcksl1-ps4,
Lama1, Sptssb, Mir1895, Gm16287, 1110006O24Rik, Ticrr, Mir1843b, H2-M2, 1110020A21Rik, Abra, Gm10658, Fgf7, Glb1l2, Chrna3, Adcy4, Optc, Rnf125, Dmbt1, Snora16a, Mir3077, Derl3, Lyve1, 2810403D21Rik, Sigirr, Fam110c,
Slc18a3, Pou5f2, Mir539, 4932416K20Rik, Abhd1, Rrad, Agbl1, Cd300a, C1ql2, Mir344g, Mir137, 1600023N17Rik, Bmf, Aplnr, Fscb, Gm15455, 1810062O18Rik, Foxs1, Ppil6, Slc39a2, Tnfrsf25, 0610040F04Rik, Tnn, Mir376c, Nhlrc4,
Ppp1r3b, Fgd2, Gm5111, Ncf2, Gm15787, Ros1, A330069E16Rik, Postn, Gm5177, Gm17751, Tnfrsf13c, 1700065D16Rik, Mir3101, Mrpl53, Gm11762, Tfap2b, Gdf1, Cmtm8, Or2h1, BC055324, Cnn2, Slco1a8, Slc6a12, Snora26, Ebf3,
Otoa, 2010109A12Rik, Il20rb, Gm7977, Snord45c, E130201H02Rik, Sox3, Fignl2, Peg12, Neurog2, Rab39a, Pitx2, Txk, Mab21l1, Mir3098, Sele, 1700030C10Rik, C1qtnf5, Dusp9, Ern2, Snora28, Ppm1j, Eme1, Fkbp7, Xlr3b,
Gm15612, Rad21l, Reno1, Myom3, Ecscr, Gm11978, 2610307P16Rik, 4930426L09Rik, Abca4, Cd72, 1700001J11Rik, Tymp, Oas1c, Adam33, Mroh5, Cxcl10, Mir136, Mei1, Pkp1, Mir5125, Zpld1, Stil, Mir1897, Rbmyf2, Igfbpl1,
Epha2, Trhr2, Snord1c, Rrh, Col4a6, Tmprss7, Llgl2, Mis18bp1, Rln1, Glipr2, Lag3, Islr, Mir467a-3, Tmc3, Gm3696, Fsip1, Ctf1, Kcnj5, Tnfrsf8, Fgfbp1, Prr5, Spata17, Snora24, Gm13278, Gm13279,
Gm10619, Ca14, Pkd1l2, Robo3, Rbm47, Acot10, 5530401A14Rik, Cd300lf, Col6a3, 3300002I08Rik, Bmp8b, F2rl2, Serpinc1, Ttc22, Il1r2, Mir1894, Micall2, Fzd10, Klk8, Wfdc3, Mir3064, Dmrta2, Ifi204, Mir350, Rxfp2,
Gm17455, Dancr, Or10j27, Abi3, Col6a5, Nanos2, Nherf4, Mir207, Sfxn2, Acp3, Cd84, Casp8, Myh4, Kcnmb1, Pappa, Chtf18, Mybl2, Egflam, Mir665, Ap1g2, Tnfsf13b, Kpna7, Sh3bgr, H2-Eb1, Kcnq1,
Capn12, Rhcg, Dnmt3b, Dapk2, Uchl4, Gm7609, Snora78, Nid2, Rnf207, S100a11, Atoh8, Ccdc40, Tgtp2, Mir412, Il18bp, Mir700, Nxf7, Cited1, Fgf17, Neurl3, Mir135a-2, Or52b1, Arhgef19, Gm11992, Bco2,
Myct1, Acacb, Gimap9, Sp140l2, Scarna10, Gm13315, Renbp, Rcn3, Tbc1d2, Mir5121, Rab34, Gm16845, 6330415B21Rik, Nup50l, C7, Hsf2bp, Il2ra, Frk, Amn, Etv4, Myl9, Snord110, Gm16023, Atrip, Hrc,
Nlrc3, Itga10, Gsto2, Ikzf1, Pagr1a, Gm13238, Nts, Rbmyf8, Nrg4, D830030K20Rik, Xlr, Aoah, Uox, Mir1906-2, Bcl3, Mmp28, H2-Q7, Sytl4, Slc26a9, 5730405O15Rik, Snord111, Ncf1, Cyp1a1, Tap2, Gsdmd,
Mir1898, Tsen54, Pik3c2g, Rdm1, Espnl, Gldn, Rdh12, Btc, Hcrtr1, Spdl1, Ifi47, Tgm6, Fbxl8, Aoc3, Snord14c, Robo4, 5730522E02Rik, Gm2897, Adap2, Pemt, Isx, Alkbh2, Sh3tc1, Alox5ap, Nlrp3,
Mcmdc2, Snora23, Calca, Gm3264, 4930568G15Rik, Carinh, Mcm10, Atp13a4, Gpr157, Col4a5, C130060C02Rik, Dusp13, Popdc3, A930006K02Rik, Cenpl, Oas2, Krtap3-3, Syne3, Cdr1, Bcl2l12, Fkbp10, 1700028K03Rik, Pcdhb1, Ifi30, Mir467a-6,
Bpifc, Lage3, Prph, Mir125b-1, Snora81, Treml2, Cmklr2, Kbtbd13, Dus4l, Fcgr1, Prr18, Alox5, Cabp5, Adck5, Pkn3, Cpxm1, Serhl, Styxl2, Ggn, Unc93b1, Irx6, Mug3-ps, Card11, Zfp292, Nhlh1,
Atp7b, Lrrc9, Mir719, Mmp11, Dnaaf19, A330041J22Rik, Ms4a4b, Oaz3, Mog, Bhlha15, Ssc5d, Batf2, Icam1, Gbp8, Lrrc43, Rhbdf2, Nat1, Snora68, Btbd16, Snord49b, Ramacl, Ffar1, Zfp229, Aspn, Gtse1,
Tacr3, Slc9a4, 2410006H16Rik, Gm16291, Lrrc39, Cpm, 2310069G16Rik, DQ267102, Mir703, Cd180, 4930405A21Rik, 5033404E19Rik, Il1rl2, Tpcn2, Bora, Tnfsf13, Csf2rb, Gm10069, Mir130a, Mir22, Ttc23, Erbb2, Tead3, Tmem202, Hhip,
Rrm2, Echdc3, Pglyrp1, Thpo, Snora17, Ngfr, Ogn, Dsc1, Apoa1, Alpk2, Unc45b, L3hypdh, Pax6os1, Snord88a, Pdzd7, Abi3bp, Parp3, Itgb2, Rad54b, Or2t47, Oxct2b, Msc, Tspan32, Catsper2, Or52x1

Perturbed factor: Gsk3b (DataSet_11_277)
